Organism: Homo sapiens
Source: Harmonizome dataset Carcinogenome Chemical Perturbation Carcinogenicity Signatures
Set type: small molecule perturbation
Association: gene-small molecule perturbation associations by differential expression of gene following small molecule perturbation
Measurement: gene expression by L1000 assay

Increased expression (2):
- DCUN1D4 (defective in cullin neddylation 1 domain containing 4)
- DNMT3A (DNA methyltransferase 3 alpha)

Decreased expression (5):
ALDH1A1, LOC124907782, MT1X, TM9SF3, HPRT1

Gene set: CRCGN015_HEPG2_48H:O17
5-nitroacenaphthene 32.8 um perturbation at 48 h in HEPG2 (Carcinogenome)
